Organism: Homo sapiens
Source: Enrichr library LINCS L1000 Ligand Perturbations
Set type: genes differentially expressed after treatment with a ligand
Resource: https://clue.io/

Up-regulated or higher (156):
JAG1, S100P, TGFBI, DDX21, DLK1, TFF1, ANXA1, DUSP4, MSMO1, EPHA2, CXCL8, SH3BP4, ATF3, FCMR, KRT17, NR4A1, PPP1R15A, UPP1, KDM5D, CCND1, HBEGF, ITGA6, SMAD3, THBS1, FHL2,
GEM, GBP1, TMEM158, TNFAIP3, KLF6, BASP1, KLF4, LAMC2, MIR22HG, TIMP1, PMEPA1, CEACAM5, GPRC5A, THBD, H1-0, CD55, STK17A, TBC1D9, EGR2, AKAP12, ZFP36, LSR, EIF1AY, HSPA13, INHBA,
BCL2, PHLDA1, UGCG, CSNK1E, QSOX1, UAP1, KDM5B, GDF15, MAPK6, APBB2, GABPB1, PLAU, CHIC2, PTHLH, VEGFA, CXCL1, TNFRSF12A, TIGAR, SERPINB9, ZC3H12A, DUOX2, ALDH1A3, LPXN, REG1A, PLAUR,
FOSL1, PDE4B, MAFF, LDLR, TNFRSF21, CAB39, IER5, NELL2, KRT6B, ODC1, TGFA, ERO1A, IER3, CHST11, HRH1, IGFBP3, KYNU, TSC22D2, TRIB1, RRP15, TIPARP, LIF, BAG3, ISG20, HHEX,
SIK1, NR4A3, PLEK2, F3, IL6, EIF5A, CCN2, PHLDA2, AREG, GLIPR1, EGR3, TUBB6, BHLHE40, PLAC8, CYTH1, CCL2, MCL1, LGALS1, HK2, FOS, VIM, NUP98, MMP1, JUN, EGR1,
PTP4A1, RND3, ITGB1, DDX3Y, CCN1, DNMBP, SERPINB2, TICAM1, MUC2, DUSP1, NR4A2, FOSB, JUNB, SLC7A11, GLRX, PI3, PRSS23, CCR2, DCLK1, SERPINE1, EMP1, IGFBP7, F2RL1, TBX3, DUSP5,
SOX9, BTG2, PLK2, TM4SF1, IER2, STC1

Down-regulated or lower (172):
ABCD3 ACAA1 ACAT1 ACP6 ADD3 ADIRF AK4 ALDH3B2 ALDH6A1 AMFR ANXA4 AOC1 APOD AQP1 ARHGEF12 ARHGEF40 ASPN ATP6V0E2 AURKA B3GNT1 BBOX1 BCL6 BHLHE41 BRD8 C11orf71
C14orf132 C1orf54 C1QTNF3 C6orf62 CCND3 CDC42 CHEK2 CLU CNP COX11 CPD CPT1A CRIP1 CTDSPL CX3CR1 CXCL12 CYP4B1 DAPK1 DCXR DEFB1 DEPP1 DKK3 DLD EBP EFS
EHMT2 EPHX1 FBLN1 FHL1 FOLR1 FXYD6 GAS1 GATD3 GATM GCA GLS GLUL GPM6B GPNMB GPRC5B GPX4 GSTP1 H2BC5 HILPDA HLF HMGN3 ID2 IGLL1 IMPA2 ITGB3BP
KCTD12 KRT4 LIG1 LPCAT1 LTBP3 LTF LZTS3 MAFB MAGED1 MAOB MARCKS MDK MEIS2 MS4A6A MUC1 MX2 MXRA5 MYH10 NAT1 NDRG2 NDUFV1 NLRP2 NQO1 NREP NUP210
NUPR1 NXN OLFML3 PAAF1 PAN2 PAPSS2 PCM1 PDCD4 PEG10 PEX11A PHB1 PHGDH PIK3C2B PIK3R1 PIK3R3 PLAAT4 PLEKHB1 PLPBP PPP1R3C PUDP PURA RAD9A RNASE1 RPA3 RRAGD
RSRP1 RTN3 S100A9 SCGB1A1 SCRG1 SELENOP SEMA5A SF1 SGCE SGSM2 SLC15A2 SNN SORBS1 SPATA20 SPINK1 STT3A STXBP2 SULT1A1 SUV39H1 TBL1X TF THYN1 TMT1A TNFSF10 TNFSF13
TNS3 TPD52L1 TRIL TSC22D3 TSPYL5 TUBB2B TYMS UBA1 UBE4A UBQLN2 UCP2 VCAM1 VCAN VGLL4 VTCN1 WFS1 WSB1 YTHDF1 YWHAE ZDHHC11 ZNF22 ZW10

Set: EPR-SKBR3
